Organism: Mus musculus (genes given as human orthologs)
Source: Harmonizome dataset RummaGEO Gene Perturbation Signatures
Set type: gene perturbation
Association: gene-gene perturbation associations by differential expression of genes across RNA-seq samples from NCBI GEO
Measurement: gene expression by RNA-seq

Increased expression (21):
DHX58, RTP4, CD5L, OAS3, IFI27L2, LY6E, B2M, SP100, USP18, NT5E, PLEKHA6, RIGI, LGALS9, CGNL1, STK10, IRF7, RSAD2, XAF1, CD14, RNF213, ENGASE

Decreased expression (21):
IGFBP4 PLXNC1 CACNA1E FCRL2 SPIB CACNA1I CD79A HLA-DMB BLK CXCL13 CD79B SNN FCRLA POU6F1 MS4A2 ADAT3 ETS1 SAMHD1 CD19 SH3PXD2A TMEFF1

Set: GSE37236_1_v_0_samhd1_mouse
wt macrophages strain c57bl/6 /variation age weeks sex male mouse peritoneal vs ko macrophages strain c57bl/6 /variation samhd1 age weeks sex male mouse peritoneal (RummaGEO, )
Study: GSE37236
Link: https://rummageo.com/term-search?q=GSE37236
